Gene set: PTPN1 KD human GSE54157 sample 700
Species: Homo sapiens
Database: Enrichr library Gene Perturbations from GEO
Study: GSE54157
Set type: genes differentially expressed after knockdown, knockout, mutation or overexpression of the named gene
Resource: http://www.ncbi.nlm.nih.gov/geo/

Up-regulated or higher (357):
AACSP1, ABCA8, ABCB1, ABHD10, ACKR1, ACP3, ACVR1C, ADAMTS9-AS1, ADGRE1, ADGRL3, AFAP1-AS1, AFF3, AGT, AHR, AMN1, APOL1, APPL2, ARHGAP36, ARHGEF26, ARL13B, ARL6, ASPHD1, ASTN1, ATP10D, ATP2B1,
ATP8A2, BBS12, BBS9, BCL6, BDNF, BMP5, BOLA3-DT, BRD2, BRINP2, BTBD8, CA2, CACNG3, CAPN6, CBR3, CCDC152, CCDC172, CCL17, CCSER2, CD200, CDKN2B, CEACAM1, CEP83, CES1, CFB, CFH,
CFHR1, CGNL1, CHRNA9, CKAP4, CLDN18, CLNK, CLVS1, CNTNAP2, COL14A1, COL15A1, COXFA4L3, CPEB1, CPO, CST11, CTH, CXCL14, CXCL6, CXXC5, DCAF4L1, DDX53, DDX60, DGKI, DLK1, DPYS, DTX3L,
DUSP4, DUSP6, EBI3, EFNA1, EFNB2, ENOX1, ENPP4, EPS8, ESCO1, EYA2, FABP4, FAM151A, FAM229B, FANK1, FBXO6, FDCSP, FKBP1B, FLRT3, FMN2, FMO3, FRK, FRMD5, GAS2, GASK1B, GBP2,
GDPD1, GHR, GIMAP4, GIMAP6, GLUL, GPNMB, GREM2, GRHL1, GRIA1, HEBP2, HECW2, HEY2, HJV, HLA-DPB2, HMOX1, HOPX, HOXC10, HSD17B12, HSPA1A, HSPA1B, HSPA2, ID2B, IER3, IFI44, IGDCC4,
IGSF10, IKBIP, IL12B, IL20RB, IL21, IL2RA, IL6, IL9, INPP1, IQGAP2, IRF1, IRF9, JAZF1, KBTBD12, KCNA3, KCNJ2, KCNJ2-AS1, KCNK10, KDM7A, KIAA1210, LAMB3, LGI1, LGSN, LINC00410, LINC00488,
LINC01095, LINC01215, LINC01933, LINC02381, LINC02860, LIPG, LOC100128727, LOC100130232, LOC100134937, LOC100505474, LOC100505501, LOC100505946, LOC100506489, LOC100510292, LOC101927204, LOC101927746, LOC101928449, LOC646522, LOC93622, LOXL1, LRG1, LRPAP1, LRRC15, LTA, LUM,
LY96, MAK, MAMDC2, MANSC1, MAP3K1, MAP7D2, MATCAP2, MGAM, MGLL, MLEC, MMP12, MPZL2, MSTN, MVP, MYH1, MYH2, MYH4, MYH8, MYO1F, MYOCD, MYOF, NAPSB, NCEH1, NDRG1, NEK11,
NES, NEU1, NEXN, NLRP11, NLRP2, NLRP4, NOL4, NR2F2, NRGN, OPCML, PARP12, PAXIP1-AS2, PCDH8, PCDHB14, PCP4, PDZD2, PDZRN3, PGBD1, PGBD5, PHACTR2, PIM2, PIPOX, PLPPR4, POC1B, POP5,
POU3F4, POU6F2-AS2, PPTC7, PPY, PRG4, PRICKLE2, PROM1, PROS1, PRRT3, PRRX1, PRSS35, PTGS1, PTPRR, PURPL, RAB27B, RAB34, RAB39A, RASGRP3, RCAN2, RFC5, RGS13, RGS2, RHEBL1, RIN2, RIT2,
RLN2, RND3, RNF10, RRAD, RSPH1, RUNDC3B, RYR3, SASH1, SAT1, SCN11A, SCN1A, SEL1L3, SEMA3A, SEMA3E, SERPINA6, SERPINI1, SFMBT2, SHISA6, SLAMF1, SLAMF7, SLC16A6, SLC27A6, SLC39A7, SLC5A11, SLC7A11,
SOCS3, SORBS1, SOX1-OT, SOX2, SOX5P1, SPANXB1, SPARCL1, SPMIP4, SPP1, SPRING1, SPRY2, SSX2IP, ST3GAL5, STAT1, STAT3, STAT4, STRIP2, SYT14, SYTL2, TAC3, TAF13, TAP1, TBC1D24, TBX22, TBX3,
TBX5, TBX5-AS1, TET1, TEX9, TFAP2D, TFEC, TFF2, THBS2, TIGD7, TMEM130, TMEM40, TMTC2, TMTC3, TNF, TNFAIP3, TNIP2, TOX, TPRG1, TRDN, TRIB2, TRIM39, TRIM48, TRIM6, TRO, TRPM8,
TSPAN7, TTC7B, TUBD1, TWIST2, TYRP1, UBD, UGCG, USP30-AS1, USP53, VGLL3, VNN2, VWA5A, WASIR1, XYLT1, YAP1, ZFR, ZG16B, ZNF165, ZNF257, ZNF283, ZNF385B, ZNF418, ZNF420, ZNF468, ZNF493,
ZNF595, ZNF600, ZNF616, ZNF75A, ZNF83, ZPBP, ZSCAN16

Down-regulated or lower (243):
STAU2-AS1, SPATA16, TSPAN8, GRP, IFNA14, ZMYM1, THSD7B, TPO, ENTHD1, PLAC8, CYP1A1, MCM10, SNORA71B, CWF19L1, TUBB6, SLC26A9, TCN1, SGMS1, TMEM119, OPTN, ACOD1, LRIG3, TMEM100, LRRTM4, TEAD1,
DPY19L2P2, DMKN, PHYH, GPC4, IDNK, RGS7BP, C5, H2BC6, POTEM, H2AC6, EVI2B, TFPI, AMIGO2, CHST4, H1-2, FCGBP, MT-ND4, H2BC11, SAMD13, MIR646HG, CRACDL, CTXN3, IGLL3P, RBMS3, GATA3,
SHANK2, IMPA2, SELENOP, PTX3, CD52, MS4A1, ZNF831, LINC02915, SAMD9L, CAVIN2, RIPOR2, IGKC, CD19, HTR2B, BTBD18, CYP4Z1, ZSWIM5, CLDN7, MT-ATP6, LOC441601, RPS4Y1, IGLJ3, STK39, LOC100507073, NIM1K,
DCT, CHRM5, FAM107B, RPS10, ENPP2, IL7, UAP1L1, RPS4XP6, DEPDC1-AS1, LY6E-DT, KIZ, RPL21P19, VCF2, PELI1, LINC00261, FLJ16734, DCAF6, FAT3, MINDY3, UBE2Q2, VCX2, PRO1483, MBL2, H2AC19, RGS5,
STEAP2, H1-3, SERPINB10, PPDPFL, H2BC5, COL8A2, GKN2, ALDH1A1, SHC4, RTP5, TP53INP2, HLF, TSPOAP1, BEST2, CCND1, CAMK1D, MAP2K6, ELOA3P, ANKRD34C, ACAP3, S100A7, PTH2R, TMEM72, ZBED5-AS1, CXCL11,
EYA1, LOC100506828, SLC25A3P1, FERMT2, ZEB1-AS1, GPR171, JCHAIN, SLIT3, SCYL3, SPAG6, LOC100996579, SPINK6, FRMD4A, DMRT1, LINC01029, CACNB2, IL31RA, NINL, MSRB2, INAVA, GRB14, NCF4, LINC00158, CES5A, ZNF280A,
CD3G, TTC32, CYAT1, SERPINB2, RBFOX1, POPDC3, SNX7, CRIP1, KLHL13, COL9A1, MT-CO1, DEFA4, GPR155, EXOC6B, IGK, FAM167A-AS1, PTPN3, F5, PAQR8, NCKAP5, LOC100131541, GPR143, LOC151121, MYT1L, CD69,
POLR2J2, MIR4500HG, SPATA31G1, CTNNA2, FCN3, BIN3-IT1, GBP3, LOC100287927, H2BC9, TMEM71, MGC24103, C3AR1, RTL6, H2BC12, MT-CO3, EVI2A, MT-ND2, KCNJ3, MEOX1, CIART, NR3C2, LOC100506922, LRRK2, TNNT1, FSD1L,
CYTOR, RAP1GAP2, MEIG1, LOC100287896, LOC100505650, MCM6, TMEM187, NR5A2, NIPSNAP3A, LIMCH1, PRH1, H2BC12L, TCL1A, H2BC10, GARIN1B, LOC100131564, APOBEC3B, TCL1B, TAAR3P, FAM95A, CXCL10, LOC728084, LOC286058, LOC286149, ANKFN1,
PPEF1, PLGLB1, SPACA3, ANK3, GKN1, DPP6, RNASE6, NMT2, SELP, RYR1, CYP4X1, TEKTL1, AKR1C3, SERPINB11, LINC01094, PRAC1, RYR2, SELL
